LJP005 MCF7 3H-tozasertib-3.33
Homo sapiens, Enrichr library LINCS L1000 Chem Pert

Set type: genes differentially expressed after treatment with a drug or compound
Resource: https://clue.io/

Up-regulated or higher (58):
ACSL1, AGL, AK4, ALDH8A1, ANP32E, AQP1, ARHGEF2, BEX3, BHMT2, C4BPA, CA12, CADM1, CDC42BPA, CDH1, CKB, COCH, CTSE, EFHD1, EPCAM, F13A1, FAS, FGFR3, GJA1, GSTM3, HBB,
HCP5, HLA-B, HLA-C, HSPA8, IGF2BP3, IGFBP5, IL13RA2, ITM2A, LGR5, LHFPL6, LYN, MAPT, MN1, MTCL1, NMU, OGDHL, PCSK5, PIEZO2, PLCB4, PRKD3, PRSS21, RPS5, S100A2, SECISBP2L, STEAP3,
SULT1C2, TLR4, TMEM176A, TMEM176B, TMEM47, UCHL1, WDTC1, WNT5A

Down-regulated or lower (57):
- ACTN1 (actinin alpha 1)
- BAX (BCL2 associated X, apoptosis regulator)
- C3 (complement C3)
- CBR3 (carbonyl reductase 3)
- CD52 (CD52 molecule)
- CORO1A (coronin 1A)
- CREM (cAMP responsive element modulator)
- CSTA (cystatin A)
- CTNND1 (catenin delta 1)
- CXCL13 (C-X-C motif chemokine ligand 13)
- DENND2D (DENN domain containing 2D)
- DERL1 (derlin 1)
- EGR1 (early growth response 1)
- EMP2 (epithelial membrane protein 2)
- FHL1 (four and a half LIM domains 1)
- FN1 (fibronectin 1)
- GEM (GTP binding protein overexpressed in skeletal muscle)
- GOLT1B (golgi transport 1B)
- H1-0 (H1.0 linker histone)
- HLA-DQA1 (major histocompatibility complex, class II, DQ alpha 1)
- HLA-DQB1 (major histocompatibility complex, class II, DQ beta 1)
- HSPA6 (heat shock protein family A (Hsp70) member 6)
- IARS2 (isoleucyl-tRNA synthetase 2, mitochondrial)
- IGFBP6 (insulin like growth factor binding protein 6)
- LAPTM5 (lysosomal protein transmembrane 5)
- LGALS1 (galectin 1)
- LPAR6 (lysophosphatidic acid receptor 6)
- MAFF (MAF bZIP transcription factor F)
- MAMLD1 (mastermind like domain containing 1)
- MBOAT7 (membrane bound acylglycerophosphatidylinositol O-acyltransferase MBOAT7)
- MDK (midkine)
- MMP9 (matrix metallopeptidase 9)
- NELL2 (neural EGFL like 2)
- NRIP1 (nuclear receptor interacting protein 1)
- PAK1 (p21 (RAC1) activated kinase 1)
- PHLDA2 (pleckstrin homology like domain family A member 2)
- PI3 (peptidase inhibitor 3)
- PTPRC (protein tyrosine phosphatase receptor type C)
- PYCARD (PYD and CARD domain containing)
- RBP1 (retinol binding protein 1)
- RECQL (RecQ like helicase)
- RND3 (Rho family GTPase 3)
- RNH1 (ribonuclease/angiogenin inhibitor 1)
- S100A7 (S100 calcium binding protein A7)
- S100A8 (S100 calcium binding protein A8)
- S100P (S100 calcium binding protein P)
- SCAND1 (SCAN domain containing 1)
- SDC1 (syndecan 1)
- SHB (SH2 domain containing adaptor protein B)
- SPOCK1 (SPARC (osteonectin), cwcv and kazal like domains proteoglycan 1)
- SPRED2 (sprouty related EVH1 domain containing 2)
- SULF1 (sulfatase 1)
- THBD (thrombomodulin)
- TIMP3 (TIMP metallopeptidase inhibitor 3)
- TRBC1 (T cell receptor beta constant 1)
- VDAC1 (voltage dependent anion channel 1)
- YME1L1 (YME1 like 1 ATPase)
